Organism: Homo sapiens
Source: Harmonizome dataset LINCS L1000 CMAP Signatures of Differentially Expressed Genes for Small Molecules
Set type: small molecule perturbation
Association: gene-small molecule associations by differential expression of gene following small molecule perturbation
Measurement: gene expression by L1000 assay

Increased expression (81):
- 1060P11.3
- ACYP2 (acylphosphatase 2)
- APOD (apolipoprotein D)
- BASP1 (brain abundant membrane attached signal protein 1)
- BEX1 (brain expressed X-linked 1)
- BEX3 (brain expressed X-linked 3)
- BTG1 (BTG anti-proliferation factor 1)
- C2CD5 (C2 calcium dependent domain containing 5)
- CAPN1 (calpain 1)
- CD14 (CD14 molecule)
- CD163 (CD163 molecule)
- CDKN1A (cyclin dependent kinase inhibitor 1A)
- CFB (complement factor B)
- CLDN1 (claudin 1)
- CRABP2 (cellular retinoic acid binding protein 2)
- CXADR (CXADR cell adhesion molecule)
- CYP4B1 (cytochrome P450 family 4 subfamily B member 1)
- DCN (decorin)
- DDB2 (damage specific DNA binding protein 2)
- DES (desmin)
- DNAJC12 (DnaJ heat shock protein family (Hsp40) member C12)
- EFNA1 (ephrin A1)
- EIF4A2 (eukaryotic translation initiation factor 4A2)
- FBLN1 (fibulin 1)
- FBLN2 (fibulin 2)
- FOXO4 (forkhead box O4)
- FXYD3 (FXYD domain containing ion transport regulator 3)
- GAS1 (growth arrest specific 1)
- GDF15 (growth differentiation factor 15)
- GJA1 (gap junction protein alpha 1)
- GSTM3 (glutathione S-transferase mu 3)
- GTPBP8 (GTP binding protein 8)
- H2AC6 (H2A clustered histone 6)
- H2BC12 (H2B clustered histone 12)
- H2BC12L (H2B clustered histone 12 like)
- H2BC5 (H2B clustered histone 5)
- HS2ST1 (heparan sulfate 2-O-sulfotransferase 1)
- ID1 (inhibitor of DNA binding 1)
- IFI44L (interferon induced protein 44 like)
- IFI6 (interferon alpha inducible protein 6)
- ISG15 (ISG15 ubiquitin like modifier)
- KRT13 (keratin 13)
- KRT23 (keratin 23)
- LAMP2 (lysosome associated membrane protein 2)
- LGALS3BP (galectin 3 binding protein)
- LTBP3 (latent transforming growth factor beta binding protein 3)
- LUM (lumican)
- MUC1 (mucin 1, cell surface associated)
- NEU1 (neuraminidase 1)
- NFIL3 (nuclear factor, interleukin 3 regulated)
- NNMT (nicotinamide N-methyltransferase)
- NOTCH1 (notch receptor 1)
- NR4A2 (nuclear receptor subfamily 4 group A member 2)
- OAS1 (2'-5'-oligoadenylate synthetase 1)
- PAM (peptidylglycine alpha-amidating monooxygenase)
- PNRC1 (proline rich nuclear receptor coactivator 1)
- PPL (periplakin)
- PRAME (PRAME nuclear receptor transcriptional regulator)
- RFX5 (regulatory factor X5)
- RGCC (regulator of cell cycle)
- RNASE1 (ribonuclease A family member 1, pancreatic)
- RPS27L (ribosomal protein S27 like)
- RTN2 (reticulon 2)
- S100A4 (S100 calcium binding protein A4)
- SCGB1A1 (secretoglobin family 1A member 1)
- SELENBP1 (selenium binding protein 1)
- SESN1 (sestrin 1)
- SIK1 (salt inducible kinase 1)
- SLC34A2 (solute carrier family 34 member 2)
- SLPI (secretory leukocyte peptidase inhibitor)
- SNHG32 (small nucleolar RNA host gene 32)
- SSR4 (signal sequence receptor subunit 4)
- TMEM59 (transmembrane protein 59)
- TNFRSF10B (TNF receptor superfamily member 10b)
- TRIM22 (tripartite motif containing 22)
- TRIM29 (tripartite motif containing 29)
- TSC22D3 (TSC22 domain family member 3)
- TUBA1A (tubulin alpha 1a)
- TUFT1 (tuftelin 1)
- XIST (X inactive specific transcript)
- YPEL5 (yippee like 5)

Decreased expression (48):
ANO1, CTSZ, IMPA2, PDLIM5, NFIB, SERPINE1, NPTX1, FOSL1, FGFR1, NIBAN1, MYBL2, XBP1, GLIPR1, BMP2, EFHD1, LRIG1, CENPF, AKAP12, CAV2, IGF2BP3, F3, ZFP36L1, SATB1, HMGA2, COL4A2,
NEK2, PRSS3, SLC1A4, HMGB2, G0S2, RFTN1, ANPEP, IQGAP2, DUSP5, THBS1, NAV3, SLC25A13, TM4SF1, TRIP13, IL1B, RBMS1, CAPN2, SFRP1, CDC20, CCN1, JAG1, IGFBP5, ALDH1A2

Set: BRD-K46056750_AZD-7762_MCF10A_24_h_1.11_um
